Organism: Homo sapiens
Source: Enrichr library LINCS L1000 Chem Pert
Set type: genes differentially expressed after treatment with a drug or compound
Resource: https://clue.io/

Up-regulated or higher (84):
HTR5A ADAR AKIRIN2-AS1 DPM2 CBLL1 CCDC144A GHR INO80B TCF20 CD40 CLEC16A AKT3 COMMD8 CEP85 AGRN ART3 IFT81 PYCR3 FGA CNDP2 IMPG1 HIP1R PECR ADCYAP1 ASMTL
CREB1 MRPL15 PTMA GTPBP8 TATDN2 FIS1 COL10A1 PRPF18 ATP6V0E1 NPHP4 SIGLEC8 GTF2H2B CACYBP FAM50A ADH5 IMP4 KBTBD11 HESX1 DNAJB2 NPHS2 SPICE1 ALPG IDUA PTK2B ATXN2L
APAF1 ADA ABCA6 LDB3 ATF2 CDC42EP4 NPRL3 ALDH1L1 IFT122 NRXN2 CCNA2 DEFB1 ACHE NOP14-AS1 PRKCI COPZ2 PLS1 FOXI1 CCL17 BLOC1S1 ATP6V0A1 APOE AP3S2 CFH APEH
CDC20 CAPRIN1 CARMIL1 XK OSBPL7 ETF1 PSORS1C2 DECR2 CCR1

Down-regulated or lower (19):
- ALDH9A1 (aldehyde dehydrogenase 9 family member A1)
- ALDOA (aldolase, fructose-bisphosphate A)
- ANXA3 (annexin A3)
- APOA1 (apolipoprotein A1)
- ATP6V0C (ATPase H+ transporting V0 subunit c)
- CLEC1B (C-type lectin domain family 1 member B)
- COASY (Coenzyme A synthase)
- CXCR3 (C-X-C motif chemokine receptor 3)
- DRAP1 (DR1 associated protein 1)
- DUSP4 (dual specificity phosphatase 4)
- ESS2 (ess-2 spliceosome associated protein)
- HMGCR (3-hydroxy-3-methylglutaryl-CoA reductase)
- HMGCS1 (3-hydroxy-3-methylglutaryl-CoA synthase 1)
- HRC (histidine rich calcium binding protein)
- LSR (lipolysis stimulated lipoprotein receptor)
- RPS6 (ribosomal protein S6)
- RXYLT1 (ribitol xylosyltransferase 1)
- TGFBR2 (transforming growth factor beta receptor 2)
- UBE2L6 (ubiquitin conjugating enzyme E2 L6)

Gene set: CPC019 MCF7 24H-BRD-K80094086-10.0
